Gene list: CPC020 HT29 6H-digoxin-10.0
Species: Homo sapiens
Database: Enrichr library LINCS L1000 Chem Pert
Set type: genes differentially expressed after treatment with a drug or compound
Resource: https://clue.io/

Up-regulated or higher (129):
ACSF2, ADCYAP1, ADRA2A, ADRA2B, AK2, AKIRIN2-AS1, AKR1A1, AKR1B1, AMDHD2, ANGPTL2, APOE, APOO, ARHGAP28, ARHGAP35, ASIC2, ATP11A, ATP2B1, ATP2B3, AURKA, BAHCC1, BAP1, BATF, BAZ2A, BCLAF1, BCR,
BMP3, BTD, C1QA, C1QB, CA12, CA14, CACNG4, CACNG5, CARMIL1, CCL25, CCND2, CD44, CDC40, CDX1, CEP68, CEP76, CFH, CHD8, CLCN7, CLU, COIL, COL1A1, CPS1, CPS1-IT1, CROCCP3,
CTSZ, DDX28, DGCR11, DKK3, DLEC1, DOCK6, DPYSL3, DSG2, DTNA, DUSP5, EDEM3, EN1, ENSA, EPS8L1, FAM149B1, FBXW10B, FKBP1A, FRY, GABRA3, GPC1, GPR107, GULP1, HAVCR1, HAX1, HBB,
HNF4G, HNRNPAB, HOMER2, HTR5A, ICA1, IGF2R, IGFALS, IL13RA1, IL17RC, ITCH, ITGA4, IVNS1ABP, JPT2, KCND3, KCNK5, KIF2C, KIF5C, KLC2, KNG1, LRRC14, MAP3K3, MIA2, MPIG6B, MSX1, NABP1,
NAXD, NEU2, NOS2, NOS3, NOTCH1, NPR2, NRF1, NTRK2, P2RY2, PHKG2, PKP3, PLCE1, PNMA2, POLE2, PPCDC, PPIL2, PRKAG2, PRR14, REEP5, SH3BP5, SPAG7, STUM, SUB1, TBC1D1, TMEM106C,
TNK2, UBQLN2, UTP14A, VWA7

Down-regulated or lower (62):
- HSPA1A (heat shock protein family A (Hsp70) member 1A)
- ARPP19 (cAMP regulated phosphoprotein 19)
- CDK1 (cyclin dependent kinase 1)
- BMP1 (bone morphogenetic protein 1)
- IGHM (immunoglobulin heavy constant mu)
- MELK (maternal embryonic leucine zipper kinase)
- DAXX (death domain associated protein)
- ALDOA (aldolase, fructose-bisphosphate A)
- GBX1 (gastrulation brain homeobox 1)
- KYAT3 (kynurenine aminotransferase 3)
- CDC45 (cell division cycle 45)
- CYP2E1 (cytochrome P450 family 2 subfamily E member 1)
- SINHCAF (SIN3-HDAC complex associated factor)
- CD46 (CD46 molecule)
- PAK6 (p21 (RAC1) activated kinase 6)
- CLEC1B (C-type lectin domain family 1 member B)
- SOX11 (SRY-box transcription factor 11)
- DOCK9 (dedicator of cytokinesis 9)
- HAND2 (heart and neural crest derivatives expressed 2)
- SKIC2 (SKI2 subunit of superkiller complex)
- SSTR3 (somatostatin receptor 3)
- CASP10 (caspase 10)
- IPO13 (importin 13)
- GDPD5 (glycerophosphodiester phosphodiesterase domain containing 5)
- CENPC (centromere protein C)
- BLOC1S1 (biogenesis of lysosomal organelles complex 1 subunit 1)
- IKBKB (inhibitor of nuclear factor kappa B kinase subunit beta)
- FHL1 (four and a half LIM domains 1)
- CEP97 (centrosomal protein 97)
- NOL7 (nucleolar protein 7)
- NHLRC2 (NHL repeat containing 2)
- PIK3R4 (phosphoinositide-3-kinase regulatory subunit 4)
- ALDH9A1 (aldehyde dehydrogenase 9 family member A1)
- RFPL2 (ret finger protein like 2)
- OXCT1 (3-oxoacid CoA-transferase 1)
- CDC14A (cell division cycle 14A)
- RASA1 (RAS p21 protein activator 1)
- COG7 (component of oligomeric golgi complex 7)
- EML3 (EMAP like 3)
- AMBN (ameloblastin)
- CCN2 (cellular communication network factor 2)
- B3GALT1 (beta-1,3-galactosyltransferase 1)
- RAI14 (retinoic acid induced 14)
- COPB2 (coat protein complex I subunit beta 2)
- PCM1 (pericentriolar material 1)
- ICAM3 (intercellular adhesion molecule 3)
- GATA3 (GATA binding protein 3)
- AARS1 (alanyl-tRNA synthetase 1)
- RPL18 (ribosomal protein L18)
- HSPH1 (heat shock protein family H (Hsp110) member 1)
- FAM135A (family with sequence similarity 135 member A)
- FEV (FEV transcription factor, ETS family member)
- BNIP3L (BCL2 interacting protein 3 like)
- DIMT1 (DIM1 rRNA methyltransferase and ribosome maturation factor)
- PLXNA1 (plexin A1)
- EDA2R (ectodysplasin A2 receptor)
- SIKE1 (suppressor of IKBKE 1)
- SPINK2 (serine peptidase inhibitor Kazal type 2)
- PLCB3 (phospholipase C beta 3)
- PCLAF (PCNA clamp associated factor)
- EGFR (epidermal growth factor receptor)
- ERBB3 (erb-b2 receptor tyrosine kinase 3)
